Locuses With Decreased DNA Methylation In Frontal Lobe Region Of HD Vs Control GSE72778
Mus musculus, Enrichr library HDSigDB Mouse 2021

Study: GSE72778
Set type: gene signatures collected for Huntington's disease research
Resource: https://www.hdinhd.org/

Genes (150):
- Vps37a (vacuolar protein sorting 37A)
- Prox1 (prospero homeobox 1)
- Pef1 (penta-EF hand domain containing 1)
- Mmachc (methylmalonic aciduria cblC type, with homocystinuria)
- Nsun5 (NOL1/NOP2/Sun domain family, member 5)
- Fam76b (family with sequence similarity 76, member B)
- Ybx2 (Y box protein 2)
- Rida (reactive intermediate imine deaminase A homolog)
- Vav2 (vav guanine nucleotide exchange factor 2)
- Adgrl2 (adhesion G protein-coupled receptor L2)
- Vgll4 (vestigial like family member 4)
- Kctd9 (potassium channel tetramerisation domain containing 9)
- Yap1 (yes-associated protein 1)
- Nme7 (NME/NM23 family member 7)
- Ccdc163 (coiled-coil domain containing 163)
- Hyi (hydroxypyruvate isomerase (putative))
- Bckdhb (branched chain ketoacid dehydrogenase E1, beta polypeptide)
- Ift172 (intraflagellar transport 172)
- Tcf4 (transcription factor 4)
- Slc6a18 (solute carrier family 6 (neurotransmitter transporter), member 18)
- Smim20 (small integral membrane protein 20)
- Ncor2 (nuclear receptor co-repressor 2)
- Osgep (O-sialoglycoprotein endopeptidase)
- Snap29 (synaptosomal-associated protein 29)
- Pde4c (phosphodiesterase 4C, cAMP specific)
- Cnot7 (CCR4-NOT transcription complex, subunit 7)
- Dync1i2 (dynein cytoplasmic 1 intermediate chain 2)
- Ankrd24 (ankyrin repeat domain 24)
- Greb1 (gene regulated by estrogen in breast cancer protein)
- Kirrel3 (kirre like nephrin family adhesion molecule 3)
- Ilf2 (interleukin enhancer binding factor 2)
- Atad2 (ATPase family, AAA domain containing 2)
- Scnn1b (sodium channel, nonvoltage-gated 1 beta)
- Per3 (period circadian clock 3)
- Cdkn2d (cyclin dependent kinase inhibitor 2D)
- Xk (X-linked Kx blood group antigen, Kell and VPS13A binding protein)
- Pym1 (PYM homolog 1, exon junction complex associated factor)
- Mterf2 (mitochondrial transcription termination factor 2)
- Eef2kmt (eukaryotic elongation factor 2 lysine methyltransferase)
- Blzf1 (basic leucine zipper nuclear factor 1)
- Pi4ka (phosphatidylinositol 4-kinase alpha)
- Rapgef6 (Rap guanine nucleotide exchange factor (GEF) 6)
- Kcnk10 (potassium channel, subfamily K, member 10)
- Slc39a6 (solute carrier family 39 (metal ion transporter), member 6)
- Elp2 (elongator acetyltransferase complex subunit 2)
- Tex9 (testis expressed gene 9)
- Cbx5 (chromobox 5)
- Zcchc7 (zinc finger, CCHC domain containing 7)
- Atf7ip (activating transcription factor 7 interacting protein)
- Med17 (mediator complex subunit 17)
- Bag6 (BCL2-associated athanogene 6)
- Pop1 (processing of precursor 1, ribonuclease P/MRP family, (S. cerevisiae))
- Slc1a5 (solute carrier family 1 (neutral amino acid transporter), member 5)
- Npy1r (neuropeptide Y receptor Y1)
- Ankrd17 (ankyrin repeat domain 17)
- Vac14 (Vac14 homolog (S. cerevisiae))
- Fancf (Fanconi anemia, complementation group F)
- Tmem209 (transmembrane protein 209)
- Asap1 (ArfGAP with SH3 domain, ankyrin repeat and PH domain1)
- H3c13 (H3 clustered histone 13)
- Nkain4 (Na+/K+ transporting ATPase interacting 4)
- Hspa8 (heat shock protein family A (Hsp70) member 8)
- Rabggtb (Rab geranylgeranyl transferase, b subunit)
- Phrf1 (PHD and ring finger domains 1)
- Commd4 (COMM domain containing 4)
- Ttc39c (tetratricopeptide repeat domain 39C)
- Tmtc4 (transmembrane and tetratricopeptide repeat containing 4)
- Ccdc181 (coiled-coil domain containing 181)
- Apex1 (apurinic/apyrimidinic endonuclease 1)
- Iqcb1 (IQ calmodulin-binding motif containing 1)
- Prdm9 (PR domain containing 9)
- Efhc2 (EF-hand domain (C-terminal) containing 2)
- Ranbp2 (RAN binding protein 2)
- Tent5a (terminal nucleotidyltransferase 5A)
- H2ac22 (H2A clustered histone 22)
- Nop53 (NOP53 ribosome biogenesis factor)
- Hras (Hras proto-oncogene, GTPase)
- Ing4 (inhibitor of growth family, member 4)
- Plekha1 (pleckstrin homology domain containing A1)
- Fhod1 (formin homology 2 domain containing 1)
- Farp1 (FERM, ARH/RhoGEF and pleckstrin domain protein 1)
- Baz2b (bromodomain adjacent to zinc finger domain, 2B)
- Oca2 (oculocutaneous albinism II)
- Brms1 (breast cancer metastasis-suppressor 1)
- Nmnat2 (nicotinamide nucleotide adenylyltransferase 2)
- Arpp19 (cAMP-regulated phosphoprotein 19)
- Snw1 (SNW domain containing 1)
- Tdrkh (tudor and KH domain containing protein)
- Kdm6a (lysine (K)-specific demethylase 6A)
- Spatc1l (spermatogenesis and centriole associated 1 like)
- Syce3 (synaptonemal complex central element protein 3)
- Gigyf2 (GRB10 interacting GYF protein 2)
- Rspo4 (R-spondin 4)
- Rfx5 (regulatory factor X, 5 (influences HLA class II expression))
- Uty (ubiquitously transcribed tetratricopeptide repeat containing, Y-linked)
- Ro60 (Ro60, Y RNA binding protein)
- Atpaf1 (ATP synthase mitochondrial F1 complex assembly factor 1)
- Nubp1 (nucleotide binding protein 1)
- Ptgr2 (prostaglandin reductase 2)
- Rin1 (Ras and Rab interactor 1)
- Fbxo30 (F-box protein 30)
- H2ac4 (H2A clustered histone 4)
- Sc5d (sterol-C5-desaturase)
- Cep57 (centrosomal protein 57)
- Ttc9 (tetratricopeptide repeat domain 9)
- Gins1 (GINS complex subunit 1)
- Psma3 (proteasome subunit alpha 3)
- Peg10 (paternally expressed 10)
- Pth1r (parathyroid hormone 1 receptor)
- Clp1 (CLP1, cleavage and polyadenylation factor I subunit)
- Serbp1 (serpine1 mRNA binding protein 1)
- Rptor (regulatory associated protein of MTOR, complex 1)
- Tdp1 (tyrosyl-DNA phosphodiesterase 1)
- Htt (huntingtin)
- Hnrnpm (heterogeneous nuclear ribonucleoprotein M)
- Rasgrp2 (RAS, guanyl releasing protein 2)
- Rpl14 (ribosomal protein L14)
- Doc2a (double C2, alpha)
- Kansl2 (KAT8 regulatory NSL complex subunit 2)
- Cyp46a1 (cytochrome P450, family 46, subfamily a, polypeptide 1)
- Ccdc15 (coiled-coil domain containing 15)
- Rbm24 (RNA binding motif protein 24)
- Clns1a (chloride channel, nucleotide-sensitive, 1A)
- Hes1 (hes family bHLH transcription factor 1)
- Efcab11 (EF-hand calcium binding domain 11)
- Hnrnpa1 (heterogeneous nuclear ribonucleoprotein A1)
- Dnajc17 (DnaJ heat shock protein family (Hsp40) member C17)
- Gtf2a1 (general transcription factor II A, 1)
- Plbd2 (phospholipase B domain containing 2)
- Islr2 (immunoglobulin superfamily containing leucine-rich repeat 2)
- Dph2 (DPH2 homolog)
- Rps6kb2 (ribosomal protein S6 kinase B2)
- Snd1 (staphylococcal nuclease and tudor domain containing 1)
- Jakmip3 (janus kinase and microtubule interacting protein 3)
- Cdca2 (cell division cycle associated 2)
- Sgce (sarcoglycan, epsilon)
- Odad4 (outer dynein arm complex subunit 4)
- Cwc22rt1 (CWC22 spliceosome-associated protein, retrotransposed 1)
- Patj (PATJ, crumbs cell polarity complex component)
- Rpl24 (ribosomal protein L24)
- Jmjd8 (jumonji domain containing 8)
- Pak1ip1 (PAK1 interacting protein 1)
- Anapc7 (anaphase promoting complex subunit 7)
- Uchl5 (ubiquitin carboxyl-terminal esterase L5)
- Tmc8 (transmembrane channel-like gene family 8)
- Slc25a23 (solute carrier family 25 (mitochondrial carrier; phosphate carrier), member 23)
- Eaf2 (ELL associated factor 2)
- Spatc1 (spermatogenesis and centriole associated 1)
- Uqcc2 (ubiquinol-cytochrome c reductase complex assembly factor 2)
- Slc9a5 (solute carrier family 9 (sodium/hydrogen exchanger), member 5)
